CPC006 DV90 6H-BRD-K19295594-11.1
Homo sapiens, Enrichr library LINCS L1000 Chem Pert

Set type: genes differentially expressed after treatment with a drug or compound
Resource: https://clue.io/

Up-regulated or higher (93):
- ADAMTS7 (ADAM metallopeptidase with thrombospondin type 1 motif 7)
- ADH5 (alcohol dehydrogenase 5 (class III), chi polypeptide)
- AK2 (adenylate kinase 2)
- AKR1C1 (aldo-keto reductase family 1 member C1)
- AMDHD2 (amidohydrolase domain containing 2)
- ANP32A (acidic nuclear phosphoprotein 32 family member A)
- ANXA2P1 (annexin A2 pseudogene 1)
- ANXA2P2 (annexin A2 pseudogene 2)
- AP2S1 (adaptor related protein complex 2 subunit sigma 1)
- APEH (acylaminoacyl-peptide hydrolase)
- ARID3B (AT-rich interaction domain 3B)
- ARID5B (AT-rich interaction domain 5B)
- ARPC2 (actin related protein 2/3 complex subunit 2)
- ASAP2 (ArfGAP with SH3 domain, ankyrin repeat and PH domain 2)
- ASB4 (ankyrin repeat and SOCS box containing 4)
- ASF1A (anti-silencing function 1A histone chaperone)
- ASMT (acetylserotonin O-methyltransferase)
- ASS1 (argininosuccinate synthase 1)
- ATF4 (activating transcription factor 4)
- ATP2B1 (ATPase plasma membrane Ca2+ transporting 1)
- ATP6V0E1 (ATPase H+ transporting V0 subunit e1)
- ATP6V1C1 (ATPase H+ transporting V1 subunit C1)
- ATRAID (all-trans retinoic acid induced differentiation factor)
- BCR (BCR activator of RhoGEF and GTPase)
- BHLHE40 (basic helix-loop-helix family member e40)
- BLM (BLM RecQ like helicase)
- BMP3 (bone morphogenetic protein 3)
- BTBD2 (BTB domain containing 2)
- C2CD5 (C2 calcium dependent domain containing 5)
- CA14 (carbonic anhydrase 14)
- CA4 (carbonic anhydrase 4)
- CACNB2 (calcium voltage-gated channel auxiliary subunit beta 2)
- CACNG4 (calcium voltage-gated channel auxiliary subunit gamma 4)
- CACNG5 (calcium voltage-gated channel auxiliary subunit gamma 5)
- CACYBP (calcyclin binding protein)
- CARMIL1 (capping protein regulator and myosin 1 linker 1)
- CASP10 (caspase 10)
- CAV1 (caveolin 1)
- CAV2 (caveolin 2)
- CCDC22 (CCC complex scaffolding subunit CCDC22)
- CCT8 (chaperonin containing TCP1 subunit 8)
- CD44 (CD44 molecule (IN blood group))
- CDC40 (cell division cycle 40)
- CDH3 (cadherin 3)
- CDH6 (cadherin 6)
- CDHR1 (cadherin related family member 1)
- CES2 (carboxylesterase 2)
- COL1A1 (collagen type I alpha 1 chain)
- CREB1 (cAMP responsive element binding protein 1)
- CTF1 (cardiotrophin 1)
- CTRB2 (chymotrypsinogen B2)
- CYLD (CYLD lysine 63 deubiquitinase)
- DDX19A (DEAD-box helicase 19A)
- DDX31 (DEAD-box helicase 31)
- DGCR11 (DiGeorge syndrome critical region gene 11)
- DLEC1 (DLEC1 cilia and flagella associated protein)
- DSG2 (desmoglein 2)
- ELL (elongation factor for RNA polymerase II)
- ERLIN1 (ER lipid raft associated 1)
- ERVMER34-1 (endogenous retrovirus group MER34 member 1, envelope)
- ESR1 (estrogen receptor 1)
- FAM149B1 (family with sequence similarity 149 member B1)
- FBXL12 (F-box and leucine rich repeat protein 12)
- FOXRED2 (FAD dependent oxidoreductase domain containing 2)
- GLP2R (glucagon like peptide 2 receptor)
- GNAT1 (G protein subunit alpha transducin 1)
- GOLGA1 (golgin A1)
- GPR22 (G protein-coupled receptor 22)
- HDAC6 (histone deacetylase 6)
- HEMK1 (HemK methyltransferase 1, mitochondrial release factors N(5)-glutamine)
- HNF4G (hepatocyte nuclear factor 4 gamma)
- HSD17B11 (hydroxysteroid 17-beta dehydrogenase 11)
- ITPR1 (inositol 1,4,5-trisphosphate receptor type 1)
- JPT2 (Jupiter microtubule associated homolog 2)
- KAT6A (lysine acetyltransferase 6A)
- LEPR (leptin receptor)
- NOTCH1 (notch receptor 1)
- NRF1 (nuclear respiratory factor 1)
- OXA1L (OXA1L mitochondrial inner membrane insertase)
- PHKB (phosphorylase kinase regulatory subunit beta)
- PRL (prolactin)
- RFPL1S (RFPL1 antisense RNA 1)
- SCYL3 (SCY1 like pseudokinase 3)
- SKP1 (S-phase kinase associated protein 1)
- TCERG1 (transcription elongation regulator 1)
- TCF3 (transcription factor 3)
- TIMM9 (translocase of inner mitochondrial membrane 9)
- TM4SF1 (transmembrane 4 L six family member 1)
- TRIM13 (tripartite motif containing 13)
- UBQLN2 (ubiquilin 2)
- URI1 (URI1 prefoldin like chaperone)
- ZNF451 (zinc finger protein 451)
- ZWINT (ZW10 interacting kinetochore protein)

Down-regulated or lower (51):
- SYNRG (synergin gamma)
- PLXNB1 (plexin B1)
- DBI (diazepam binding inhibitor, acyl-CoA binding protein)
- CHRNB3 (cholinergic receptor nicotinic beta 3 subunit)
- XK (X-linked Kx blood group antigen, Kell and VPS13A binding protein)
- C1RL (complement C1r subcomponent like)
- PRR16 (proline rich 16)
- LCOR (ligand dependent nuclear receptor corepressor)
- CHL1 (cell adhesion molecule L1 like)
- OXCT1 (3-oxoacid CoA-transferase 1)
- GDPD5 (glycerophosphodiester phosphodiesterase domain containing 5)
- ANK1 (ankyrin 1)
- HSPH1 (heat shock protein family H (Hsp110) member 1)
- NUP37 (nucleoporin 37)
- DNAJC7 (DnaJ heat shock protein family (Hsp40) member C7)
- FUT6 (fucosyltransferase 6)
- BBS4 (Bardet-Biedl syndrome 4)
- DAG1 (dystroglycan 1)
- HTR2C (5-hydroxytryptamine receptor 2C)
- RIMS2 (regulating synaptic membrane exocytosis 2)
- AGO1 (argonaute RISC component 1)
- TOR1A (torsin family 1 member A)
- PLK1 (polo like kinase 1)
- LHX2 (LIM homeobox 2)
- ERBB3 (erb-b2 receptor tyrosine kinase 3)
- IMPG2 (interphotoreceptor matrix proteoglycan 2)
- MELK (maternal embryonic leucine zipper kinase)
- GNPAT (glyceronephosphate O-acyltransferase)
- AIF1 (allograft inflammatory factor 1)
- DTNA (dystrobrevin alpha)
- ADD3 (adducin 3)
- PLSCR4 (phospholipid scramblase 4)
- DDX4 (DEAD-box helicase 4)
- CEP104 (centrosomal protein 104)
- TIPARP (TCDD inducible poly(ADP-ribose) polymerase)
- FBN1 (fibrillin 1)
- FCER1G (Fc epsilon receptor Ig)
- FMO2 (flavin containing dimethylaniline monoxygenase 2)
- TMEM267 (transmembrane protein 267)
- DR1 (down-regulator of transcription 1)
- PIK3R3 (phosphoinositide-3-kinase regulatory subunit 3)
- HAVCR1 (hepatitis A virus cellular receptor 1)
- ARFIP1 (ARF interacting protein 1)
- GABRR2 (gamma-aminobutyric acid type A receptor subunit rho2)
- RALGDS (ral guanine nucleotide dissociation stimulator)
- CLGN (calmegin)
- COLGALT2 (collagen beta(1-O)galactosyltransferase 2)
- ACOX3 (acyl-CoA oxidase 3, pristanoyl)
- INVS (inversin)
- IGF2R (insulin like growth factor 2 receptor)
- PLEKHH3 (pleckstrin homology, MyTH4 and FERM domain containing H3)
